Organism: Mus musculus
Source: Enrichr library HDSigDB Mouse 2021
Set type: gene signatures collected for Huntington's disease research
Resource: https://www.hdinhd.org/

Genes (682):
Abca1 Abca2 Abca7 Abcd4 Abl1 Acot7 Acox3 Acy3 Ada Adam18 Adamts20 Adcy3 Adcyap1 Adgrb3 Adgrg2 Adnp Aff4 Afmid Aim2 Aloxe3 Ambra1 Amfr Anapc1 Anapc2 Anapc5
Ankfy1 Ankrd13a Ankrd27 Ankrd44 Anln Antxr2 Anxa5 Ap1m1 Aplp2 Apod Arfgap3 Arhgef10 Arid5b Arl10 Arl4c Arl5c Armcx1 Armcx4 Armcx5 Arrdc1 Arrdc2 Arsb Asl Asxl3 Atad2b
Atat1 Atg2b Atg9b Atl3 Atp10b Atp11a Atp6v0a1 Atxn1l Atxn7l1 B4galt5 Bag2 Bbx Bcl2l11 Bean1 Bex6 Bfsp1 Brip1 Bub3 C7 Cadm3 Cadps Capn10 Capn12 Capn5 Carhsp1
Cav2 Cblb Cbx4 Cbx8 Ccdc136 Ccdc71 Ccdc71l Ccdc85a Cd82 Cdc45 Cdh10 Cdh15 Cdh18 Cdh2 Cdh7 Cdh8 Cdkl3 Cdyl Cenpl Cep120 Cep135 Cep152 Cep164 Cep170 Cerox1
Cert1 Chd3 Chdh Chl1 Chml Chrna4 Chrnb2 Chtf18 Cidea Cilk1 Cited2 Clcn6 Clcn7 Cldn14 Clip3 Clpb Clvs2 Cnnm3 Cntn6 Cog1 Cog5 Col12a1 Col5a3 Col6a2 Copg2
Coro1c Coro7 Cpne8 Cpox Cr1l Cracd Crmp1 Crybb3 Csf1 Csmd3 Csrnp3 Cxxc4 Cyb5r2 Cybc1 Cyp27a1 Cyp4x1 Cyth1 Dbndd1 Dcc Dclk2 Ddb1 Ddhd2 Ddx25 Ddx3x Ddx5
Def8 Dennd1a Dennd4a Depp1 Dgka Dgkd Dgke Dhrs1 Dhx37 Dis3l2 Disp2 Dixdc1 Dlx4 Dnajc14 Dnajc27 Dnajc6 Dnase1l1 Dock9 Dpysl3 Dpysl5 Drc4 Dubr Echdc2 Eda2r Edem1
Edil3 Efhc2 Efnb2 Ehbp1 Elac1 Elavl3 Eloa Emd Emilin2 Eml1 En2 Enkur Enox2 Enpp3 Enpp6 Epc1 Epha4 Epm2a Erap1 Ercc3 Ern2 Etv1 Evi2a Ewsr1 Exoc2
Exoc7 Eya4 F8 Fah Fahd2a Fam117b Fam120c Fam124a Fam149a Fam219b Fam24b Fam53c Fancc Fat1 Fat4 Fbn1 Fbxl5 Fbxo21 Fech Fem1a Fgd3 Fgf1 Fgf10 Fgfr4 Fhod3
Fibin Fkbp14 Fkbp1b Flii Flnc Flot2 Fnip2 Folh1 Foxm1 Foxo4 Fry Fsbp Fto Fundc2 Fus Gab2 Gak Galnt6 Gart Gbx2 Gclc Gdf10 Gdi1 Gid4 Gjb1
Glra3 Gna11 Gne Gng11 Gng4 Gnptab Gns Golga2 Gosr1 Got1 Gpatch2l Gpd1l Gpd2 Gpr85 Gprasp1 Gprasp2 Grid2 Grk4 Grk6 Gstcd Hcn3 Hgsnat Hhip Hira Hk1
Hmg20a Hnrnpl Hnrnpr Hook2 Hp1bp3 Hsdl1 Hspb3 Htr5a Iah1 Ifit2 Igsf10 Il12rb1 Il17b Il17rb Inpp1 Insm1 Ipo13 Irf7 Islr2 Isoc1 Isy1 Itgb4 Itk Jakmip1 Jakmip3
Kansl1 Kat5 Kidins220 Kif16b Kif1a Kif3c Kiss1r Kiz Klc1 Klhl1 Klhl5 Kmt5b Kptn L1cam Lad1 Lama2 Lama4 Lcp1 Lctl Letm2 Lgals8 Lhfpl2 Lin28b Lrig2 Lrp1b
Lrrn1 Lrrn3 Macrod1 Maf1 Maged2 Magee1 Mamld1 Man1b1 Map4k4 Mapk8ip2 Marchf1 Marchf8 Marcks Masp1 Mast1 Mcmbp Mctp1 Mecp2 Med12 Med23 Meis1 Met Mfsd6 Mgrn1 Mid2
Mideas Miga1 Mir100hg Mir22hg Mlh3 Mme Mnt Mob3b Mreg Mri1 Ms4a1 Msh2 Mta3 Mtdh Mturn Mx2 Mybl1 Mybpc1 Myl6b Mynn Myo16 Myo1c Myo1e Myo1h Myt1
Nacad Nagk Nalcn Nanos2 Nap1l3 Narf Nbea Ncoa1 Nde1 Neo1 Nfe2l3 Nfya Niban1 Nif3l1 Nipal3 Nop14 Npat Npbwr1 Npc1 Nphp1 Nploc4 Ntsr1 Nudcd3 Nudt4 Nup133
Nup93 Ocm Olfml2b Onecut1 Onecut2 Osbpl5 Otud7b Oxsr1 P2rx7 P4ha3 Pafah1b3 Palld Parp12 Parp4 Pask Pax2 Pcdh10 Pcdh11x Pcdh15 Pcdh9 Pcdha7 Pcdha8 Pcdhb19 Pcdhga10 Pcdhga11
Pcdhga3 Pcdhga9 Pcdhgb6 Pcdhgb7 Pced1a Pcyt1b Pde1c Pdzrn4 Peg13 Phactr4 Phc1 Phf2 Phf20 Pik3cd Pik3r4 Pkd1l3 Pkd2 Plagl2 Plb1 Plch1 Pld2 Plekhm3 Plpp2 Plxnb3 Pm20d2
Pml Pnma3 Pofut1 Pogz Pole Polr2a Polr3b Pou4f1 Ppef1 Ppp1r14c Ppp1r15a Prdm8 Prkacb Prkcq Prkdc Proser1 Prpsap1 Prr5l Prrg1 Prss16 Prune2 Psat1 Psmb8 Psmd1 Psme1
Ptpa Ptpdc1 Ptpn20 Ptprn2 Qsox1 Rab11fip5 Rab5b Rabgap1 Rad18 Rad21 Raf1 Ralbp1 Ranbp17 Rapgef1 Rapgef6 Rasgrf1 Rbm12 Rbms1 Rc3h2 Rcbtb2 Rcc1 Rdx Rffl Rgmb Rgs13
Rgsl1 Rhbdd1 Rhou Ric8a Rimklb Riok1 Rit2 Rlim Rnaseh2b Rnasel Rnf130 Rnf180 Rnf31 Robo2 Rrm1 Rrp15 Rspo3 Rtkn2 Rubcn Rufy3 Rxfp2 S1pr3 Samd14 Sap30l Sat2
Satb1 Sav1 Sbf2 Scaper Scart1 Scg5 Scn7a Scrn1 Sema3a Sema3e Sema4d Sema6a Senp1 Sephs1 Sertad2 Sf3b3 Sfmbt2 Sfrp1 Sgsh Sh3tc2 Sh3yl1 Sirt1 Skap2 Slamf8 Slc14a1
Slc19a3 Slc1a6 Slc22a1 Slc26a11 Slc2a9 Slc38a1 Slc44a2 Slc45a3 Slc6a15 Slc7a8 Slitrk3 Slitrk5 Smc1a Smc2 Smoc1 Smyd3 Smyd4 Snd1 Snx11 Snx12 Snx4 Spata16 Sphkap Spock3 Spp2
Spsb1 Srsf12 Ss18l1 Sstr1 Stam2 Stat6 Stil Stim1 Stimate Strn Suv39h1 Sv2a Sync Syt10 Tada2b Taf4b Tal1 Taok3 Tatdn2 Tbata Tbc1d20 Tbc1d22b Tbc1d2b Tbkbp1 Tcerg1
Tcf12 Tcp11l2 Telo2 Tet2 Tfr2 Tgm3 Tgs1 Thbs2 Thsd7a Timm22 Tjp2 Tlk1 Tm7sf3 Tmc3 Tmcc3 Tmem131l Tmem165 Tmem171 Tmem192 Tmem196 Tmem200c Tmem268 Tmem278 Tmem43 Tmem63c
Tmem8b Tmprss5 Tmprss7 Tnfrsf13c Tnni1 Tob2 Top3a Tph2 Tpk1 Tprn Tpx2 Traf6 Trak2 Trim32 Trip12 Trmt2b Trnau1ap Tro Trpc1 Trpv2 Trub2 Tspan18 Tspyl4 Ttc17 Ttc9
Uba1 Ube2o Usp11 Usp25 Usp47 Usp48 Vash1 Vasp Vps11 Vps35l Vps8 Wdr59 Wdr62 Wdsub1 Wiz Wnt3 Wt1 Wwp2 Xaf1 Xpa Xpo6 Xrra1 Zbtb39 Zbtb4 Zcchc12
Zcchc14 Zfand2a Zfhx4 Zfp28 Zhx1 Zmpste24 Zscan18

Gene set: Genes Up-Regulated In CAG Length-Dependent Genes In 10 Mon Mouse Cortex PMID26900923
Study: PMID:26900923
